Organism: Mus musculus
Source: BioGRID ORCS
Library: Brie (mouse) (CRISPRn, knockout, Cas9)
Format: Pool, phenotype screen
Genes scored: 19674
Analysis: MaGeCK
Hit criterion: Score.1 (p-Value) < 0.1
Study: Pusapati GV (2017), PMID 29290584

Hits (2377):
Zcchc14, Taf2, Strap, Grk2, Arl3, Tmem231, Dyrk1a, Cep350, Gli2, Psmg3, Dnaja2, Ift27, Smo, Cct2, Cct3, Med7, B9d2, Dync2i1, Bbs4, Prmt1, Wdr19, Evc, Brap, Med26, Grk3,
Qars1, Eif3a, Msto1, Cstf3, Ift140, Ift172, Tmem107, Rab34, Kmt2a, Tmem216, Cops8, Pibf1, Zswim8, Gnai3, Pprc1, Zc3h18, Dync2i2, Dynlrb1, Dynlt2b, Ambra1, Sap130, Cilk1, Ttbk2, Fuz, Ift122,
Naa20, Med22, Ofd1, Cct5, Eif4g2, Vps29, Arl13b, Bbs10, Elavl1, Med14, Cep20, Cep83, Brd2, Rbpj, Mnt, C1galt1, Trnt1, Ift88, Gtf2a1, Nudcd3, Trim8, Tram2, Diaph1, Tcp1, Nufip2,
Polr2i, Fkbp10, Kif3a, Polr2l, Psmg4, 4933427D14Rik, Dynll1, Ino80, Bbs2, Wdpcp, Cwc22, Rps25, Med4, Nxf1, Cep120, Polr2h, Usp3, Aimp1, Med17, Cops3, Cul2, Psma3, Iqce, Stag2, Lztfl1,
Ubap1, Taf8, Ttc8, Ppp2r3c, Med21, Ccar1, Psma6, Prep, Ruvbl1, Paf1, Or8b55, Med30, Dync2h1, Bbs7, Irag2, Cops4, Gnai2, Yeats4, Ttc21b, 1700020N15Rik, Arl6, Ift52, Arid1b, Golt1a, Ppp1ca,
Ppp2r2a, Hcfc2, Gm3558, Ift57, Trip12, Eme1, Tubd1, Obox7, Smarce1, B9d1, Pdcl, Sin3a, Gpn1, Eif5, Ercc8, Txndc5, Cep19, 2010003K11Rik, Med20, Cops6, Cplane1, Nup160, Cep76, Cpsf4, Vps35l,
Rpl4, Mup1, Tmem150a, Cc2d2a, Taf4, Cep43, Eef1g, H2az1, Rps29, Traf3, Med10, Tctn3, Slc22a1, Ruvbl2, Pramel13, Npr1, Eif2ak4, Pgk1, Khdc1c, Wtap, Fermt3, Uri1, Tent4b, Pkm, Cep70,
Ift46, Cimap1c, Klhdc9, Bbs1, Huwe1, Hnrnpul1, Rpgr, Trp53, Upk1a, Polr2b, Sdf2l1, Tspyl1, Igll1, Vtn, Sdcbp2, Ccnh, Dars1, Pcid2, Ppil2, I830077J02Rik, Mgat5, Cebpb, Rsad2, Pcdh7, Rpl31,
Akr1b7, Cct8, Slc35f5, Ywhaq, Rpap3, Aip, Hmg20a, Cdh19, Nup85, Eif3h, Cspg4, Pde6d, Fam50a, Gpr84, Naca, Cyb561a3, Or4g16, Dkk1, Arrb2, Nrbp2, Dnajb12, Clasrp, Cplane2, Ppp4r3b, Csde1,
Med31, Commd10, Slc25a51, Or2a57, Srcap, Cep135, Fbxl17, Mreg, Or10u4, Tbl1xr1, Zbtb35, Or4c11c, Thnsl1, Dhrs7, Gnb2, Wdr35, Aimp2, Cct4, Taf7, Rmnd5b, Zrsr2-ps1, Hapstr1, Styxl1, Rp2, Dkk3,
Cstf1, Rbm45, Thap11, Ccdc12, Inpp5e, Eny2, Vangl2, Adrb1, Rpl15, Coch, Sms, Atg2a, Sec13, Mettl14, Dyrk2, Rb1, Nfrkb, Psmb6, Polr3gl, Mib1, Nutf2, Sprr2f, Cfap418, Iqcf4, Zfp93,
Ero1b, Anxa3, Cpsf1, Hgd, Gm3646, Hspe1, Smap1, Yy1, Lhx5, Cryzl1, Or11j4, Vps35, Kdm8, Vmn2r59, Fam168b, Matr3, Sh2b1, Ift74, Topors, Galnt2, Dpysl5, Sgms1, Cts3, Polr2a, Spire2,
Ddx19a, Vmn1r56, Kcnab3, Dnajc9, Gab3, Or9k2b, Hnrnpl, Klhl28, Senp2, Ldhal6b, Smg7, Rmdn2, Commd8, Kif3b, Cep164, 2310057J18Rik, Zfp202, H3c14, Ptrh1, Ipo9, Mgat2, Gm20867, Cga, Ccl11, Dynlt1a,
Trat1, Hectd1, Or1ad6, Lgsn, Lrch3, Baz1b, Serpinb9c, Rap2b, Rorb, Zbtb7a, Pigq, Mettl22, Psmb1, Btbd35f28, Atp2b3, Morn2, Ubqln5, Col8a2, Smco1, Nfkbia, Zfp358, Tac4, Plekhh1, Lhx9, Rab6a,
Rps4x, Syndig1, Krtap6-7, Thrsp, Crnkl1, Zar1l, Cby1, Pdgfrl, Tmem50b, Crxos, Scn3b, Trim24, Qtrt1, Hbs1l, Sbds, Hes6, Syngr1, Zc3h10, Cul3, Rpl13, Cdkn2c, Eif3d, Wdtc1, Atp8b4, Tmem97,
Rab35, Stag1, Or1l4, Ppp1r8, Spmip10, Klrb1, Dcn, Sord, Cux1, Irf2, St3gal1, Tbx6, Dntt, Myo10, Cflar, Hk1, Pdpk1, Pfdn6, Mrgprb3, Rpl22, Odf1, Fmo13, Hmbox1, Klhl40, Vmn1r223,
Mpp3, Prcp, Crebbp, Ahi1, Gng5, Polr3g, Ift56, Glt8d1, Or8g33, Phf11d, AI837181, Itgav, Tex264, Sfrp1, Arid1a, Spata24, Btbd35f17, Bpifb4, Spsb4, Fam227a, Crip2, Aadacl4fm2, Zfp945, Arf4, Klrc3,
Rcc2, Tmem18, Wdr3, Or4c1, Map4k1, Cd200, Map2k2, Slc15a4, Eif1ad3, Nup155, Aldh3b2, Gckr, Wdr70, Tedc2, Adh6a, Nqo1, Arhgap24, Actr3, Rpl41, Vmn1r205, Areg, Luzp2, Gna13, Mapkapk2, Med8,
Khdrbs1, Cog2, Timm50, Gstz1, Itfg2, Pld4, Sdccag8, St6galnac5, Tns2, Pds5a, Fut2, Fzr1, Ndufs8, She, Rpl37a, Crmp1, Stk16, Spdya, Ranbp9, Cd86, Tekt1, Lkaaear1, Ogt, Med29, Zbbx,
Anapc5, Ncbp1, Cyp3a59, Spink13, Hmox1, Adck2, Slco1a5, Nagpa, Sec63, Nop56, Mettl21e, Cep104, Fbxo16, Tmem184b, Ncor1, Bhlha9, Zcchc24, Ift25, Scnm1, Trp53rkb, Armc6, Meaf6, Slc35a1, Btn2a2, Cnot1,
Cat, Ttll10, Nup153, Ppp2r1a, Hrc, Nsmce1, Mks1, Akr1c19, Notch2, Zc3h14, Gpr37, Mnat1, Fkrp, Zfp966, Ganab, Gtf2h3, Ttc41, Gnpnat1, Odad4, Rab3a, Stt3b, Polr3e, Cd2ap, Or4c124, Syt6,
Dpp3, Trim3, Bbs9, Thsd1, Bet1l, Cmtm5, Ppp1r35, Slu7, Plekhg5, Ankrd49, Csnk2a2, Hnrnpll, Or5h19, Kif18a, Rnaseh2b, Ppp1r7, Polq, Nipa1, Vmn1r114, Dock4, Lxn, Gm13271, Dhx30, Pde9a, Mettl28,
Rpf1, Alyreffm6, Ccdc80, Actb, Zfp160, Snrpn, Virma, Ednrb, Foxn2, Pigg, Kcna10, Tmem269, Scoc, Ccer1, Washc4, Psmb4, Med19, Kcnj5, Glul, Cym, Slc15a3, Trank1, Med18, Adamts13, Ubash3a,
Dgkg, Dcps, Gnb4, Ccdc88b, Slc26a3, C1qtnf9, Snx13, Ift70b, Or5ac15, Nr0b2, Dzip1l, Maip1, Or11h23, Adamts20, Tat, Or5b122, Sgk2, Akirin1, Dthd1, Shank1, Lmbrd1, Casp12, Atp11a, Fbxo36, Epgn,
Or52n2c, Rpf2, G6pdx, Atf2, Mtor, Plcxd1, Mdfic2, Rgn, H4c1, Cst11, Prdm16, Hbq1a, Idh3b, Eif2b2, Gtf3c6, Elp1, Dennd2a, Podnl1, Gpx3, Traf7, Try10, Ikbkb, Chil6, Il1r2, B4galt5,
Smad3, Nacc1, Hnrnpd, Tulp3, Pcdhb9, Arsa, Kcnk18, Kl, Map3k11, Vmn1r83, Rictor, Or8s10, Agtpbp1, Hkdc1, Or2q1, Irx6, Pml, Chml, Cacna1a, Stx7, Pth1r, Kmo, Gm14393, Or5k1, Plbd2,
Egr1, 9130401M01Rik, Myl6, Fbxw2, Naa15, Cd48, Zfp644, Ssxb14, Rab28, Rassf8, Psmd14, Duox1, Dad1, Ttc23, Tbc1d14, Oprd1, Cyp3a41b, Nxt1, Btg2, Rpl3, Mlycd, Osbpl1a, Or9k7, Bco1, Trappc11,
Pold2, Flna, Pfdn2, Npas4, Aco1, Vmn1r28, Zfp938, Smg6, Pramel17, Pfn1, Commd5, Wnt7a, Dennd1a, Igsf21, Scn1a, Fut7, Rpusd1, Hscb, Rbm4b, Atp13a2, Ift81, Or10ak13, Zfp606, Usp35, Gm973,
Atmin, Vmn2r69, Tab3, Ifna12, Pgm3, Tyr, Esr1, Mapk13, Smarca4, Ivl, Slc6a2, Klk6, Rsl1, H3c6, Ubtd1, Or56b2, Rps27a, Serpina1f, Rcc1, Trim55, Safb2, Hs6st3, Mapre1, Slc24a1, Kalrn,
Ndufa10, Ms4a6b, Wdr46, Vrk2, Stmn4, Rpe, Baiap2, Ttc32, Csnk1e, Rgma, Sap30l, Vmn1r38, Vmn2r14, Rbbp6, Hsbp1, Tmem200c, Ptpru, Eef1e1, Klf6, Ackr3, Morf4l2, Flrt1, AW551984, Psmg2, Trappc4,
Spp2, Caly, Stox1, Klhl9, H2bc1, Or8s16, Oscp1, Rab22a, Pdrg1, Paqr3, Zmynd11, Cenpo, Snapc4, Hoxb5, Ramp1, Rttn, Vps9d1, Vmn2r70, Lrrc63, Bfar, Pum1, Slf1, Ankrd34c, Gm9, Aff2,
Zbtb20, Rmi2, Padi2, Fgf16, Apobec2, Gm13288, Speer4b, Or6c209, Hoxd13, Usp17lc, Ivd, Dram2, Gltd3, Nsdhl, Fibin, Commd3, Grik5, Phf19, Glra3, Gfra3, Prex1, Sirpb1c, Naa40, Rpl8, Pcdh10,
Zfp292, H2-M10.2, Ovch2, Tmed7, Nup188, Zbp1, Xpo5, Pds5b, Ca13, Yju2b, Vmn1r132, Rtf2, Med28, Pitpnb, P2rx6, Xcr1, Spint4, Gipr, Adam3, Gtf2f1, Nucb1, Des, Tead4, Or5t16, Or5m11b,
Vwa1, Ntrk2, Ccdc174, Plekhs1, Trim26, Ift70a1, Sirpd, Itih2, Glis2, Psmb2, Ift54, Vwf, Rpp21, Syde2, Golga4, Mppe1, Caskin1, Kir3dl2, Cenpn, Tyk2, Ddx1, Enpep, Barhl2, Or5ac24, Pomt2,
Alox12e, Or7g27, Rspo1, Vps72, Adam30, Cpt1c, Kif19a, Vmn1r49, Dynlt2a3, Wfdc13, Macf1, Fam209, Psd, Rasgrp1, Gpc3, Daam1, Nup43, Ly6c2, Gtpbp8, Vma12, Fam216a, Grin3a, Gstm1, Stx5a, Plin3,
Casp14, Or12j5, Vmn1r179, Dnaja1, Smg5, Foxq1, Kctd10, Svs6, Epb41l3, Mllt1, Unc5cl, Mef2d, Ap1m2, Dhx15, Smn1, Defb30, Defa29, Zranb1, Gan, Tbc1d31, Mmp27, Orc3, Ltbp1, Tspan33, Dctn2,
Cdh16, Repin1, Clp1, Pir, Sar1a, Ch25h, Zfp934, Tmem121, Frrs1, Arap1, Evc2, Il9r, Apol10b, Osmr, A430005L14Rik, Psmb7, Enc1, Or5m9, Tmem54, Med11, Lysmd3, Gemin6, Ammecr1, Prpf39, Exoc1,
Fam47c, Ankrd13d, Asb6, Sharpin, Nup93, Fam114a1, Slc1a1, Fam163b, Cer1, Zcchc9, Pik3r5, Mmp24, Adra1d, Lratd1, Eps15l1, Fbxl21, Mideas, Prkaa1, Atm, Haus7, Zdbf2, Zdhhc3, Fip1l1, Sgk1, Pax2,
Tead2, Ubr5, Osbpl11, Serpina1b, Rsph3b, Shisal2b, Zdhhc4, Cts8, Mmp23, Asb15, 1700024G13Rik, Or8i2, Adh1, Snrpd3, Actr1b, Ms4a1, Abhd10, Clec16a, Gpr132, Cops5, Tmprss5, Slc35g1, Mettl16, H2-M10.1, Trappc8,
Ppp1r3c, Ipo5, Pramel30, Scgn, Btnl6, Or8k1, Bbs5, Snu13, Arl16, Fam24b, Lonrf2, Rps6ka1, Rp1l1, 1700030K09Rik, Snrnp35, Defa40, Hp, Zfp473, Itgbl1, Fggy, Spsb1, Stimate, Rae1, Batf3, Dand5,
Taf5, Epm2a, Idh3a, Mcmdc2, Lamp3, Dusp8, Yipf6, Cibar1, Vmn1r246, Or10v9, Grhl3, 2200002D01Rik, Rab12, Or4a67, Trp53inp2, Scgb2b12, Or8b101, 4933430I17Rik, Prss40, Agmat, Psmc6, Grm4, Slc35a2, Cep97, Strn3,
1700012A03Rik, Ppm1m, Nup98, Lrrc18, Zfp940, Nxpe3, Pole2, Hoxc8, Pcnp, Cox15, Plgrkt, Vmn1r78, Tmprss11b, Suds3, Txnl4a, Pcdh20, 2900092C05Rik, Tnni3k, Gpr50, Phf11b, Gm21943, Ggh, Or8c16, Rabif, Or6k4,
Ppm1l, Spef1, Sgsm1, Best3, Chrac1, Msrb3, Eif3c, Crabp2, Ugt2b35, Trmo, Myo3b, Nedd4l, Zfp474, Gng11, 9130008F23Rik, Ift22, Cdk20, Palm, Sos1, Pcnx3, Or8w1, Oprk1, Or8b52, Vmn2r101, Serpina1e,
Serpinb9d, Plxnb1, S100a2, Iqsec1, Rara, Atp2b1, Elavl4, Rpl18a, Rbm24, Brd4, Opn4, Abca12, Fancl, Card6, Klk1b8, Armh1, Cab39l, Polr3b, Cnot9, Nuggc, Cep290, Cdh18, Spata31d1b, Scaf8, Dnaaf1,
Bbs12, Mycn, Nlrc5, Cyp4f15, Tcea1, Crkl, Lrguk, Slc2a6, Cbll1, Or51a25, Iqsec3, Fbn1, Trip10, Polr1c, S100a3, Cnfn, Lpgat1, Nwd1, Rundc3a, 2700049A03Rik, Snx16, Dhdds, Mcub, Pdzd4, Lrrc37,
Crh, Kars1, Tas2r126, Aadacl4fm5, Rbm47, Ccr7, Dnai4, Slc37a3, Prr32, Trmt10c, Kansl2, Il22ra2, Mkks, Lysmd1, Cstdc6, Galnt1, Nap1l2, Gm7694, Garre1, Riox1, Cox4i2, Zfp820, Sntn, Proc, Gmip,
Rabgap1l, Klrb1a, Slc39a5, Zfp438, Pafah1b3, Stk26, Gnl3l, Gsta2, Tmem108, Ppt2, Ptpre, Apex1, Gdf2, Krtap20-2, Or8u8, Usp9x, Fastkd3, Cdkn1a, Numb, Gas6, Vmn2r55, Copb1, Mal, Ppox, Sod2,
Ckb, Chek1, Trim21, Rpl6, Resp18, Cldn10, Dnaaf5, Ccnk, Eif3m, Stam2, 4933412E24Rik, Supt5, Tal1, Stat4, Cps1, Hp1bp3, Dmtf1l, Mpp4, Enpp1, Cpm, Marveld1, Pqbp1, Fam177a2, Chchd2l2, Dclre1c,
Or5k8, Zfp704, Fthl17b, Anapc13, Sp140, Lbhd1, Myo5b, Rpl26, Cylc2, Or7g28, Vipr2, Sla, Defb13, Marco, Arhgef37, Zc3h12b, C9orf72, Mettl1, Ddx31, Vmn2r73, Krt2, Spmip11, Grk1, Defb39, Lgi4,
Actr8, Setd5, Apoa4, Zdhhc13, Or2t26, Cd34, Rusc1, 4933402D24Rik, Arl11, Uck2, Ap5s1, Srsf4, Cnmd, Sap25, Lix1l, Dpyd, Xdh, Fgf20, Gja1, Pgm2, Hoxa10, Cfap20, Mospd3, Rptor, Pomc,
Mvb12b, Snrpe, Vmn1r228, Ms4a3, Vmn2r12, Ppm1j, Or10h1b, Gtf2f2, Ccdc34, Setd4, Ifnl2, Rhox4d, Nipal1, Plekho2, Hsd17b13, Gabrr2, Hyal1, Psg27, Tmem45a2, Krtap12-20, Rimkla, Itgb3bp, Jph1, Zdhhc16, Prpf4b,
Ctss, Abcg4, Magea3, Fbln2, Try5, Zranb2, Actl11, Cox5a, Pou3f3, Btf3, Alad, Gorasp2, Uxt, 2610008E11Rik, Kcnd1, Akap11, Alkbh7, Abca3, Psmb10, Cd69, Insrr, Tcl1b4, Cd164, Clcf1, Dlk1,
Kcnj2, Eomes, Map3k14, Ywhaz, Ramp2, Clcn4, Tcp11l1, Ccdc24, Tmprss15, Wdr86, Dut, Rnf180, Efna2, Ago2, Sfn, Sgcb, Or5an10, Ccdc66, Apol9a, Ccdc3, Pcdhb11, Srebf2, Ilf3, Cpt2, Kin,
Nanos3, Klk1b9, Odc1, Pdzd2, Msmp, Tas2r134, Tmem35b, Rnf125, Scn4b, Gcdh, Btbd35f21, Pou5f1, Or13e8, Zfp773, Kntc1, Ldhb, Or5p66, Echdc2, Acot4, Tuba3a, Ct45a, Il2, Spag11b, Rilpl2, Podxl,
Wbp4, 1110059E24Rik, Iigp1c, Clmn, Pramel29, Foxf2, Pigf, Mlst8, B3gnt8, Abtb3, Or6c69, Fbxw5, Or8k32, Shroom1, Dgki, Ufd1, Ttll5, Slc9b1, Il13ra1, Mplkipl1, Selenon, Vwce, Echs1, Spata31d1c, Tnfrsf4,
Lgmn, Vmn2r35, Or14a258, Akr1c6, Lzts2, Lefty1, Sh3bp5l, Tm9sf1, Ppp2cb, Dnaja3, Tagln2, Igfbpl1, Slc6a6, Gpn2, Or9i2, Eipr1, Ulbp1, Dnajc4, Prrc1, Tmem165, Mfap2, Defb36, Suv39h2, Mbtd1, Wdr77,
Eif2d, Ptprcap, Slc7a6os, Unc93b1, Or8b46, Slc39a6, Tlx2, Pcdhga2, Or9g20, B4galt4, Klhdc3, Prr22, Pde1a, Vmn1r70, Exoc5, Ugt2b5, Mal2, Vapb, Pspc1, Zfyve28, Gne, Derl3, Homer2, Map7d1, Kcnmb1,
Prpf40a, Adnp, Xrcc3, Slc22a20, Bpnt1, Rtp4, Dap, B4galnt2, Cks1brt, Or2y15, Or51a7, Khdc3, Npy1r, Adgrd1, Esyt1, H1f0, Mettl18, Or4l1, Gpihbp1, Cyria, Dvl3, Tor1aip1, Apol11b, Gm10413, Or7g33,
Acaa1a, Tmem123, Mctp2, Or6c74, Rhobtb3, Cnot11, Adgrg5, Zfp748, Lins1, Aph1c, Krtcap2, Pals1, Scrn1, Hmgn2, Bin1, Zfp646, Chd6, Gdap1l1, Ankrd44, Spink1, Hoxa4, Tlcd1, Spin4, Slc8a3, Tpm3,
Med1, Wasf1, Camk2n1, Atp6v0a1, Mapk1ip1l, Fem1c, Mrap2, Adam21, Mrgprf, Olfml2b, Kash5, Vmn1r94, Glod5, Nrxn1, Syce1, Bhmt2, Zfp612, Ercc6, Clpb, Vmn2r58, Cfap298, Or11h4, Or5p6, Rnf14, Or4d6,
Sh3gl2, Polr1d, Zfp90, Timm8a2, Agl, Ccl19, Pygm, Fcer2a, Lypla1, Arpc2, Iscu, C1s1, Rnf114, Or4a71, Prrt4, Tia1, Ndufb11, Gm5111, Vmn1r52, Gabarapl2, Grm3, Nrg1, Mier2, Pou2af2, Uba1,
Dcp1b, Gapt, Scgb2b3, Gclm, 4933402N03Rik, Plekhg2, Tdpoz1, Vmn1r258, Pycr1, Klhl41, Afmid, Gps1, Oprl1, Ins2, Cyp1b1, Gm13279, Sned1, Pde5a, Fshr, Or5k14, Sprr2i, Dld, Rheb, Rbmyf1, Zfp654,
Barx2, Fau, Or5aq1b, Synpo2, Scube2, Psmg1, Vash1, Rasa3, Pacs1, Tamalin, Mmd2, Kcnn1, Lrrc24, Speer3, Cabp7, Tmem121b, Ptrhd1, Epha6, Csn1s2b, Sfxn4, Fmn2, Cntln, Lcn10, Mmp2, Vmn2r117,
Slc16a10, Cuta, Tas2r120, Il20ra, Smug1, Prelp, Ugt1a2, Mfap1b, Adamtsl5, Ift20, Cyp4f40, Mtcp1, Dync1h1, Or6k14, Chd4, Cdca5, Gopc, Atp6ap1, Ep300, Slc4a4, Fanci, Rpl36a, Ceacam2, Pepf, Msrb1,
Eif3i, Xiap, Zng1, Edaradd, Zfp51, Cry1, Krtap4-20, Prss3l, Rab11b, Vmn2r100, Marchf10, C2cd4a, Rpp38, Rps23rg1, Phf11c, Mapda, Pglyrp4, Krtap19-1, Tmem207, Riiad1, Or7a36, Or10ak14, Unc79, Nubp1, Tprkb,
Grb2, Ehbp1l1, Large1, Dsn1, Cog5, Lcn3, Ms4a15, Rbm22, Map3k15, Rgp1, Adam32, Or6c214, Ugt1a7c, Ldha, Zmpste24, Fads6, Kdm5a, Gtf2h1, 2310022B05Rik, Rab38, Wdr20, Vmn1r208, Pllp, Akp3, 1700029H14Rik,
Spz1, Itga3, Tuba1c, Slc44a5, Elovl7, Spen, Sectm1a, Farp1, Rpgrip1l, Slc4a2, Mrtfa, Syvn1, Twist2, B230219D22Rik, Colec10, Gtf2b, Rpl27a, Plbd1, Aspn, Fbh1, Parm1, Cnot7, Cfap90, Krt17, Plaat3,
Zfp947, Stambpl1, Slc5a11, Gramd2b, Crx, Trem1, Spam1, Gpr33, Cetn3, Arf5, Slit2, N4bp2l1, Adsl, Mix23, Inava, Myo19, Miga2, Sacm1l, Ctsl, Ypel2, Or4x15, Tpte, Larp6, Usp45, Slc23a1,
Inppl1, Pierce1, Tmem69, Mgll, Abcc3, Slc10a4-ps, Gle1, Meak7, Vmn1r13, B3galt5, Crisp3, Iglon5, Ccnc, Ehhadh, Susd5, Atraid, Ddit4l, Src, Lipt2, Fhl2, Ptafr, Lamtor3, Hnrnpdl, Bri3bp, Ifnar2,
Borcs7, Tlr8, Speer4e2, Rpap1, Or8b41, Txndc17, Rbbp4, Rfx5, Mms22l, Or5m11, Bop1, Defb25, Nostrin, Upb1, Phlda1, Lims1, Gm20826, Alyref2, Camp, Ddx55, Col6a6, Armcx5, Tmem255b, Ugt2a2, Pzp2,
Kcnrg, Trmt10a, Ifi213, Vmn1r37, Or2aj5, Sh3rf3, Ccnb3, Vwc2, Csgalnact1, Or8j3c, Fam3d, Dctn1, Pramel11, Hoxc9, Dpy19l1, Kptn, Lrp1, Gbp6, Klhdc2, Zmat2, Ampd3, Hmgcs2, Or5al7, Sh3rf2, Krtap10-20,
Tubb3, Lzts3, 1700012B07Rik, Prkcsh, Ndufb4, Snhg11, Tnik, Syngr4, Cct7, Bcat1, 2210408I21Rik, Xk, Fat3, Mul1, Nhlh1, Dmrtc1b, Ugcg, Sanbr, Srsf10, Aadacl2fm1, Ddx39b, Map3k20, Pate8, Enpp5, Jrk,
Aldh1a1, 1700037C18Rik, Aspdh, Lrig2, Fech, Pramel51, Nr2c2, Scimp, Il33, Ubqln4, Chac2, Trmt2a, Tbl1x, Wfdc9, Vps37a, Ttc27, Kcns3, Ccnyl1, Ppp6r3, Dmtf1, Cryl1, Jmjd1c, Rlim, Gsdmc4, Creb3,
Bco2, Gtsf1, Vmn2r13, Tarbp1, Cmtm6, Zcchc8, Trim2, Defb37, Plac9, BC028528, Slc26a1, Kcnt1, Abcc2, Ncbp2, Akap9, St8sia2, Mymx, Ccdc171, 9930111J21Rik1, Itpr3, Cr2, Or4l15, R3hcc1, Vmn1r35, Or8c9,
Tmem225, C4bp, Tm9sf2, Slc17a9, Acy1, 2510002D24Rik, Cnot6, Chd2, Ghrl, Samd3, Apold1, Grap, Or9r3, Ano9, Nt5e, Or8g2, Hspa4l, Zfp770, Snx25, Uxs1, Etf1, Ifngr2, Mcu, Pex13, Crisp4,
Zbtb24, Kmt2d, Nectin3, Acoxl, Nup107, Zc3h13, Gpld1, Cacng4, Sdhaf2, Atp13a3, Pierce2, Sln, Spaca5, Cfp, Vmn1r221, Arsj, Alyreffm5, Grxcr2, Mst1r, Map6, Sun2, Or6b9, Thbs1, Srsf5, Ccdc142,
Prdm12, Crcp, Wdr54, Rnf32, Zim1, Ica1l, Rtl3, Gdap2, Tmprss2, 2310033P09Rik, Tcea3, Tmem9, Terf2ip, Paqr4, Tll2, Pdlim1, Tmprss11d, Kdsr, Gatm, Bnc1, Or10ag60, Nr2f2, Gm6121, Cnbd2, Brf1,
Ascl2, Ptger4, Prdx1, Znrd2, Fxyd2, Akt1, Hnrnpu, Spin2d, Spag5, Rcbtb1, Inpp5b, Selenov, Tfpt, Fgf9, Exog, Kcnj10, Mark3, Hhatl, Hook2, Ccnf, Rhcg, Men1, Fap, Cdc20, Scrg1,
4930486L24Rik, Or8a1b, Pom121, Or8b43, Cyb5d2, Cep44, Scaper, Or4a73, Or7g32, Col6a3, Hyls1, Itln1, Nhlrc2, Dexi, Or52p2, Morc4, Lypd10, Zc3h12a, Hcn4, Riok3, Ctdp1, C1qtnf6, Hcst, Btla, Ndst3,
Orc4, Tiam1, Ndufaf5, S100a10, Ankrd33, Trhde, Hnf4g, Angptl3, Zfp944, Pbrm1, Clcn1, H2ab1, Nipal2, Gcnt1, Fundc2, Ldc1, Eef1b2, Tgif2lx1, Ubl5, Fh1, Gnl1, Cryzl2, Sh3bp2, Rangap1, Ap1s1,
Lcn6, B4galnt1, Smad2, Mphosph6, Prlr, Hexd, Sat1, Cimap2, Pim3, Adam20, Mis12, Vmn1r126, Akt3, Med27, Bzw2, Dnah9, Zfp667, Usp17la, Or5h17, Ms4a8a, Riox2, Serpina6, Commd6, Rtcb, Mael,
Tuba8, Taf7l2, Smyd2, Susd4, Asb18, Col19a1, Or7e169, Prdx5, Rnf20, Paqr5, Vmn2r76, Prrt2, Rpsa, Plcb4, Slc68a2, Ace2, Mcrs1, Dll4, Mtm1, Cd160, Gabrb1, Zfp410, Rhox9, Or7e170, Chaf1a,
Syne1, Sult4a1, Ehd2, Efemp2, Hoxd8, Casq1, Fgf22, Hyal5, Garem1, Hspa2, Syk, Rida, Rps6ka3, Pkp4, Qrfp, Nrk, Cpsf2, Igsf9, Nfya, Slc2a1, Vmn1r124, Qrfprl, Tescl, Bsdc1, Ugt2b37,
Rell2, Stx11, Sult1d1, Rsf1, 2610318N02Rik, Myh6, Stx17, Pou4f2, Or5i1, Gipc3, Mcpt8, Myl6b, Rexo5, Arl14, Adrb3, Gabrb2, Ppfia2, Padi4, Ggt5, Stxbp5l, Sbno1, Fads2, Ifit1, Tcl1, Lipn,
Kcnip2, Atpsckmt, Fkbp2, Ccdc22, Prr30, Cxxc5, Or4c103, Apoa2, Or52ad1, Psapl1, Cmtr1, Lctl, Elovl2, Sult1c2, Serpinb1b, Cggbp1, Pigb, Or4b1d, Or52r1c, Hsp90ab1, Arap2, Foxd1, Lck, Acot11, Noto,
Ccdc116, Phospho1, Rasef, Slc22a4, Ddx20, Uqcc2, Trnp1, Cxcl14, Ndufb7, Pabir1, Cd164l2, Il17d, Stard7, Adipor2, Zbtb39, Cript, Rragd, Micos13, Tmem17, Jtb, Rcn1, Cpt1b, Cdc5l, Nlrp12, Gpr6,
Bmi1, Tbx18, Klhl3, Dmgdh, Gm4724, Sfpq, Lrrtm4, Ctsc, Klrg1, Kdelr3, Gm13275, Kcna4, Slc25a37, Tomm6, Tbpl1, Tubg2, Tmtc3, Dnah1, Mdn1, Amn1, Gm5935, Rxrb, Gcnt3, Rdh1, Zfr,
Ninj2, Zfp280c, Uhrf1, Tbc1d8b, Slc27a5, Cryaa, Skint5, Fto, Rgs19, Ndc1, Dlg3, Tmem254, Tecpr2, Pigz, Psmd8, Nek1, Frg2f1, Phf21b, Rhox3g, Ndufa1, Agk, Vmac, Spag1, Rbm10, Dcaf8l,
Mgat4f, Irag1, Top3b, Tas2r107, Brox, Tmem86a, Fpr-rs3, Lrrtm2, Or6b13, Spata33, Xaf1, Or52n3, Bhlhe40, Cntn3, Thyn1, Septin14, Or11g24, Tgfbr1, A630001G21Rik, Msln, Muc1, Fdxacb1, Hpf1, Mtmr6, Lgr6,
Fam111a, Tsnaxip1, Or1e1c, Sap30, Rnf216, Reg3b, Adamts18, Sapcd2, Fam72a, Vmn1r15, Hspa1b, Kif5a, Mthfd1, Mettl8, Dock5, BC024139, Haus1, C9, Tdrd7, Pla2g10, Gria4, Ctc1, Speer1h, Lypd8l, Tmem185b,
Aplp2, Lin37, Or1j12, Fbxw15, Nsun7, Ptpn13, Ranbp1, Lysmd2, Gm7361, Stx8, Ccr1, Grsf1, Ang5, Inhba, Adam34, Gab2, Numbl, Or52d1, Arl4d, Rad51ap2, Peli3, Atp6v0a4, Usp30, Xkrx, Or5p78,
H2-M1, Cyp26a1, Lgalsl, Alg13, Pak1ip1, Wars1, Uevld, Pdzrn4, Akap7, Ift38, Sox30, Gapdhs, Gng10, Rogdi, Shcbp1l, Nabp1, Cd99l2, Gpr15, Bbip1, H1f8, Itch, Ccpg1, Psd4, Mobp, Champ1,
Prrt3, Pcdh11x, Gip, Slc25a40, Potefam3e, Psmc3, Cops7a, Btbd16, Adhfe1, Gtf2a2, Vldlr, Rint1, Card14, Tacr3, Ost4, Dnaaf10, Glrb, Kif21a, Myh11, Tspan14, Dppa3, Serinc5, Ptprc, Tsn, Snx9,
Sdf4, E2f4, Hoxd12, Fbxo47, Mapkap1, Rnf38, H2al1n, Arv1, Ssbp3, Hccs, Dppa5a, Nkx2-5, Taf7l, Treml6, Vmn1r195, Ltn1, Or51f23, Dab1, Rhox2b, Atp6v1h, Mt2, Hoxa5, Scp2, Tbck, Tmem138,
Dennd1c, Oip5, Tacr1, Cnn2, Dnajc5g, Ydjc, Steap3, Chst5, Scn2a, Tigd5, Or12e8, Vmn1r85, Paip2, Psmb3, Gcat, Ppp1r12c, Drd4, Myo16, B4galt6, Usp38, Nfatc2, Nubpl, Adrb2, 1700006A11Rik, Zfp688,
Marveld2, Or1e17

Screen: Positive regulators of sonic hedgehog signalling pathway in NIH 3T3, Sonic hedgehog protein (mouse) 25 nM
Screen for positive regulators of the Hedgehog signaling pathway
Cells: NIH 3T3 (Embryonic Fibroblast Cell Line)
Setup: Ligand Exposure, 24 Hours, Sonic hedgehog protein (mouse) 25 nM
Phenotype: regulation of signal transduction phenotype
